Set: Ikpc Pdac Kras Extinction GSE149129 1
Species: Mus musculus
Database: Enrichr library RNAseq Automatic GEO Signatures Mouse
Study: GSE149129
Set type: genes differentially expressed between conditions of a GEO RNA-seq study

Up-regulated or higher (250):
Dusp6, Slc25a37, Srd5a1, Nop10, H1f5, Tspan2, Slc35d1, Tnfrsf10b, H4c12, Ccnd2, Pole2, Fbxo48, A3galt2, H4c4, Gfod1, Klra1, Slc9a2, Slc16a1, Iqgap3, Btc, Nipal1, Exo1, Plpp3, B4galt5, Slc20a2,
Cav2, Afap1l1, Sigirr, Gk, Hmgcr, Lonrf3, Azin1, Samd5, Rapgef4, Trp53i11, Tpst2, Naa50, Krt13, Ppan, Slc7a1, Mcm3, P2ry2, Atp13a3, Slc29a1, Endod1, Sh2d5, S100a16, Fosl1, Gm10053, Psd4,
Angptl4, Amd1, Il1r1, Slc19a1, Ccne2, Chaf1a, Gjb3, Ripk3, Ppil1, Tfrc, Il13ra2, Lifr, Ptprz1, Arhgap45, Phlda2, Sacs, Dcbld1, Tomm5, Oxct2b, H3c2, GM20390, Pgap1, Ank1, En1, Mybl2,
Uchl3, Pcdh17, Cd177, Ppard, Dtymk, Slc7a5, Ehd2, Ppa1, Mcm5, Ube2s, Nop56, Klra4, B4galt6, Nt5dc3, Gnl3, Dut, Ptprn, Hbegf, E2f2, Plk3, Kras, Lbr, Zmynd19, Mgat5, Cldn6,
Tinagl1, Crhbp, Perp, Lrrc8c, H1f1, Mcpt8, Slc39a14, Ran, Tomm40, Zgrf1, Orc6, Blm, Smim3, Gjb5, Fst, Mthfd2, Nid2, Rrm2, Gm10240, Epha2, Ldlr, Nop58, Kif14, Pkn3, Trim6,
Ccne1, Nomo1, Sox13, Krt23, Mars2, Rad18, Uqcr11, Mcm2, Zdhhc21, Nme1, Nebl, H1f3, Bcl2a1d, Rrp12, Tmem164, Xlr5a, Mcam, Ppm1g, Gm5611, Pcna, Gcnt1, Areg, Odc1, Myh13, Lmbrd2,
Tpgs2, Calcrl, Wdhd1, Uhrf1, Dse, Eef1e1, E2f7, Flt4, Hras, Bmp8b, Lingo2, Taf4b, Sema3c, Zfp948, Tmem132c, Foxn2, Fkbp5, Scg2, Rnf121, Ncapg2, Itga3, Oprd1, Cers2, Gm6781, Plaur,
Srm, Tpst1, Rbl1, H2bc18, Cnih1, Rad51ap1, Nt5c1a, Wfdc2, Ncbp1, Atad2, Lrp8, Abtb3, Plpp1, Mrto4, Atp10a, Tead4, Slc12a4, Nptx1, Cdc6, Kif5c, Gm13370, Il18rap, Nup160, Cdk6, Pdyn,
Plxnd1, Cryab, Cks1b, Tk1, Nup155, Ak5, Spry1, H4c16, Zfp367, Ptprg, Aen, H3c15, Orai1, Il1rn, Gcnt4, Kcnh2, Hells, Mrpl20, Pacrg, Rab21, Slc27a6, Itpripl1, Spry4, Vamp3, Ddx39a,
Ercc1, Gpd2, Nadk, Bysl, Klrc2, Dtl, Cdk1, Gprc5a, E2f8, Styk1, Plat, Dhh, Ereg, H4c14, Klrc1, Slco4a1, Tnfrsf12a, Hccs, Nes, Sh2d1b1, Ivl, Adora2a, Slc20a1, Xrcc2, Resp18

Down-regulated or lower (250):
Vsig10, Cdkn2b, Mkrn1, Prom1, Onecut2, Accs, Irf1, Ttc23, 2810408A11Rik, Ptprh, Cep70, Mmp11, Klhl24, Enpp3, Scml4, Plscr3, Ing4, Psd3, Parp14, Cyp3a13, Lzts3, Mmp28, Casp6, Pts, Ache,
Zpld1, Prkd2, D130052B06Rik, Kifc2, Tha1, Slc12a7, Gpcpd1, Lypd8l, Foxq1, Il18, Numa1, Pik3r3, F5, Scly, Fbxo32, Stat1, Rtn4rl1, Ctxn1, Skil, Ttc6, Efna4, Ypel2, Zfp810, Sestd1, Ypel1,
Wdr72, Serpinb9, Nudt13, Gsdmd, Klf11, Mtmr11, Zfp618, Lrrc26, Tmem140, Rnasel, Atosa, Rnf103, Camk2n1, Serpinb6b, Abcc6, Nr1i2, Zfp113, Zfp784, Lmntd2, Zfyve1, Zfp606, Thnsl1, Arhgef2, Txnip, Map3k9,
Gbp9, Crot, Bco2, Mbp, Cnnm2, Pipox, Plcg1, Capn13, Tmc5, A630076J17Rik, Tgm5, Rorc, Fmn1, Samd14, Tmc4, Prss57, Ppp1r1b, Trp53inp1, Lzts2, Ctso, Dtx3l, Krt12, Sbk1, Itgb6, Prok1,
Ctns, Mnmip1, Sema4g, Ccdc33, S100g, Plaat3, Zscan2, Tjp3, Plag1, Pik3ip1, Gkn3, Usp49, Sec16b, Porcn, Zdhhc1, Jun, Tmem35b, Gbp2, Onecut3, Slc23a4, Nfe2l3, D630003M21Rik, Calcoco1, Pdgfa, Lgals12,
Csrnp2, Gm8113, Pheta1, Acrbp, Otop2, Tmc7, Rhou, Myo7a, Ntn4, Spns2, Zkscan7, Nkx2-3, Gadd45a, Stk38, Zfp710, Pygb, Rab6b, Dapp1, Atg14, Hnf1a, Cldn23, Rab11fip2, Kank1, Slc17a1, Tgtp1,
Arl4c, Ush1g, Dnajc28, Zfp239, 2610008E11Rik, Shroom1, Myo6, Cyp4f13, Lgr4, Lypd8, Pbx1, Tfr2, Cdc14a, Zfand5, Letmd1, Hyal1, Cdc42ep1, Pbxip1, Uvssa, Ldb1, Parp9, Creb3l4, Cacnb3, Ulk1, Abtb1,
Plekha5, Rigi, Elapor1, NAT6, Trpm6, Amot, Dyrk1b, Slc25a45, Rgl3, Tubb3, Ikbkg, Efcab3, Hmg20b, Dbp, Cfi, Spon2, Sox9, Slc22a4, Slc7a7, Bmf, Prss32, Zfp251, Vill, Aldh1l1, Psmb10,
Irgm1, Btrc, Hsd11b2, Smim45, Wdr19, Per2, Sox4, Eef2k, Hnf1b, Ephx1, Kif12, Ube2h, Mex3b, Il17re, Fggy, Harbi1, Ddah2, Vnn1, Ulk2, Grin1, Fbxl20, 4833420G17Rik, Bcas3, Pdpr, Edn2,
Zfand1, Zfp821, Zfp867, Stradb, Foxj1, Xaf1, Epcam, Napepld, Sprr2a3, Cep131, Slc17a4, Foxa1, BC048679, Hdac11, Vwa5a, Pkhd1l1, Uba7, Inpp5k, Shroom3, Kcnn1, Mapk15, Dop1b, Ccdc102a, A230052G05Rik, Otop3
